Gene list: A549 FEDRATINIB 100NM 24H
Species: Homo sapiens
Database: Enrichr library Sciplex Drug Perturbation Signatures 2025
Set type: genes differentially expressed after treatment with a drug or compound
Resource: https://jaspar.elixir.no/

Up-regulated or higher (500):
BIRC6, SETD3, NKTR, PRKDC, WDR62, PTGR1, VPS13B, PALS2, TM9SF3, PNPT1, MASTL, CMIP, PPP3CA, FOSL1, CAVIN1, NEBL, CELSR1, FKBP14, PLOD2, GRB2, STT3A, ANXA1, SLC38A10, NRIP1, DHRS7B,
CEP192, TBX3, CARHSP1, PPP4R3B, EMC1, TPT1, ADNP, WDR59, DLG5, DOCK3, POLD1, RPL7L1, RPL23, MBTD1, MAST2, EIF4A1, MARCHF7, NUCKS1, HCFC1, PTRH2, PHF12, SLC7A5, NARS2, CLPTM1, CTPS2,
RBM25, KIDINS220, COX7C, MEGF8, RSPO3, ITGA5, TMEM260, AURKA, ARL3, ALMS1, PABPC1, ST7L, NTRK3, RBM15, R3HDM1, COBL, KIF14, SLC7A11, ATXN2L, PSMD5, RABGAP1L, TUBA1B, AVEN, CPT1A, KIF18B,
IPMK, BAG3, TLK1, PPDPF, MCM10, KLHL28, XIAP, EZR, DICER1, SLC12A2, ITGB3BP, UGGT2, NCOR2, IL18, DHCR7, PRR11, ROCK2, CENPV, ATRX, TGFBRAP1, XPO1, RPLP2, CST1, USP7, SRPK1,
SBNO1, ARFGEF2, SPTBN1, TPM3, GPX2, RBBP8, RPL8, SLF2, VKORC1L1, RPS6, SNX13, BARD1, SLC25A21, PELP1, MAU2, MYO10, PTGES3, MYO19, TTLL10, PFN1, RC3H2, HACD3, YARS1, CELF1, FRMD5,
ARID2, CYB561A3, HPGD, SNRPC, MELK, BRIP1, PPP1R12A, SYPL1, RPL7, XRCC5, CENPE, IFNAR1, CDH17, FANCB, MED12, SIN3A, FLNA, DDX24, SBF2, GABRB3, NSD3, DSTN, MAPKAP1, RAD51B, DIAPH2,
VCL, PITPNB, ANAPC5, PFKFB3, EIF4G1, TIMM50, PARP4, MBD4, ENO1, IPO9, NAGLU, MPRIP, SOS1, BRCA1, KRT8, P4HB, MLEC, ABCC2, CBX5, SLC27A4, FANCM, RIPK2, MUSK, ZNF282, CASP8AP2,
SLC39A6, CYP20A1, STAU1, BRI3BP, AKR1C2, SCARB1, CENPK, PSMD2, MRPS27, LPIN2, KNTC1, RANBP17, ZFP36L2, TJP1, ACACA, CST3, NAT8, PPP6R1, SLC25A2, FTL, VTI1A, SLC45A4, RPS2, YWHAZ, USP45,
HARS1, COX5B, CLCN3, NACC2, PCLAF, GGA2, RUNX1, GNB2, SLC30A7, KDELR1, HPCAL1, PRKD2, HSP90AB1, CEACAM6, PRKCE, BZW2, MSH2, LARGE1, EMC8, KCMF1, ANXA8L1, GNB1, LDLR, OSBP, MTIF2,
LDHB, SRSF10, RPL6, ESF1, IPO7, PJA2, AKR1C3, ZNF573, SEC61A1, CEP85, HSP90B1, EIF4G2, PA2G4, UBE2Z, MTDH, MYO1E, SMG7, FBXL20, VGLL4, LAMP2, SERP1, POLR1B, SFT2D2, TBCD, DIAPH3,
LIN52, UTP20, SRPK2, TTC3, AKAP8L, FTH1, CENPP, TPR, DOCK5, TTC21B, SCAI, GAPVD1, CHAF1A, PCBD2, L2HGDH, BMAL2, IQGAP1, HFE, ZNF569, FOXK1, ADIPOR2, HLTF, SLIT3, SPC24, MPP2,
GMPS, CLSPN, SMYD3, CD81, KRIT1, RPL18, RPL19, PLCE1, EPRS1, CENPF, NF2, TAOK1, TOMM40, RAI14, PDCD5, RPL36, NUP35, ZNF638, RAP1GDS1, VRK2, RPL15, DCBLD2, RAD9A, PTMA, SMC6,
NBEAL1, BSG, LRBA, EXOC4, MRRF, UBR5, MTR, DCAF10, RCOR3, TUBB, FLNB, NDC1, NOP58, TXNL1, PRRC2B, RPL36A, EZH2, DIS3L, RPL39, OSBPL3, ATAD2, RPS6KA3, GPC6, NT5DC3, KLF7,
ASPM, RPS23, MKI67, SUMO2, USP9X, AGR2, EIF5B, ATN1, PNN, LMAN2, CPAP, CCDC138, HSPBP1, TMCO1, KRT81, ERGIC1, DHX9, BBS4, PDE7B, GEMIN5, PRIM2, PTEN, GCLM, NQO1, RPS3,
CGGBP1, CNOT4, MYLK, RPS16, SGMS1, RPL37A, AP1S3, NF1, POLR2L, PSD3, XRCC6, ARHGAP18, TRIM56, TMEM230, P4HA1, GLG1, HIP1, MGST1, PRKD3, WDHD1, ITGB1, MARK3, ACTG1, FKBP4, RPS5,
STAT5B, SLC25A5, MRPS34, LCLAT1, ATAD5, NAA35, KIF21A, PCBD1, ANKRD27, HSPG2, GPC1, ACLY, POTEF, CERT1, MBOAT7, B4GALT4, CRIM1, MRPS35, ITGAE, KAT6A, ABCC1, PRG2, GPHN, NUDT5, CLDN2,
EIF4B, SF3A3, OS9, MCM4, ASXL2, RACK1, E2F3, RPS20, BTN3A3, TACC1, CCDC97, AKR1B10, DNM2, TFRC, DTL, FANCL, TNFRSF1A, ANXA2, SLC3A2, STRA6, BAZ1B, PSMC4, PRELID2, KRT18, BASP1,
VMP1, SERBP1, ASPHD1, CAPNS1, ARB2A, DNAJC17, NCKAP1, TMED3, S100A6, KPNB1, GDI2, GNPDA1, DST, GAPDH, ELOF1, CLTC, EPHB2, PLEC, CYP4F3, ERCC8, SMC4, SRRM2, S100A10, WWTR1, PPP1R10,
TMPO, CALR, LSM8, PPP1CA, PIBF1, PPP1R9A, CCNT1, USP8, FBN2, APBB2, PDE4B, TRIP11, MTPAP, KLHL23, NCAPD2, TRAM1, ALDH1A1, PLPPR1, RAD21, ALDH7A1, HACD2, RPSA, ZNF292, HSP90AA1, NRCAM,
COX6B1, DDX46, RPLP1, BLVRB, KIF20B, HUWE1, GGA3, POLA1, COPS2, ASPH, NAA50, GTF2E2, PDSS1, MAP7, GARRE1, COMMD10, ARHGAP11B, PPP6R3, TRAK1, PPRC1, GULP1, AK1, SYTL2, TMSB10, CBX3

Down-regulated or lower (500):
TM4SF20, FAF2, MAPK8, TRAPPC9, ERC2, TTC8, INPP4B, GRAMD1B, TLK2, SREK1, GFPT1, SRSF4, TRMT61B, PPHLN1, RAB6A, APTX, ABTB3, SHANK2, TNS3, CNNM2, BLTP3A, HLCS, PKP4, EIF4A3, ADAM17,
RBMS1, TACC2, AFTPH, SMG6, TBC1D8, FGA, FNDC3B, PLCB4, UTRN, RPL4, AUTS2, MEF2A, TUSC3, SHLD1, SLC35F5, TMOD3, IER3, FMNL2, DHRS3, CLIP4, NCOR1, COX8A, SLC41A2, RERE, NGLY1,
GBE1, MED13, CNOT6, EEF2, LHFPL2, RPTOR, ERBIN, PDE8B, KCNT2, SOS2, SPATS2, ENOSF1, RNF19A, GPRC5A, GCC2, RFX3, APP, CATSPERB, RPRD2, GLS2, KMT5B, ZNF618, HSD17B14, ZMYM2, MIA2,
PHACTR4, THSD7A, PHF21A, SLC22A3, DENND5B, RBPMS, RIOK3, AKAP12, MFHAS1, BTAF1, COBLL1, CEP170, METTL16, LLGL2, RIN2, ZBTB35, ANO6, CSTPP1, ARID1A, EFNA5, ATXN1, PHF20, SNAP25, CYSTM1, PROC,
MYADM, TNKS, SMARCA1, IQSEC2, FAM13B, PAPOLG, RPS21, GDNF, NAP1L1, PAQR5, ATM, SEPTIN6, PLAA, STX1A, EVA1C, USP34, CACNA1D, NR2C2, PTPN12, AGFG1, GNA13, RPS11, HECTD4, KIF3C, MSI2,
RAB1A, HIF1A, SHTN1, MRTFB, EML4, WNK1, PGAP1, CUX1, WWP1, FAT1, VRK3, CTBP2, BICD1, STK24, PCNX2, BTBD1, IGF2BP3, RHEB, SCAF4, RAP1B, PDE3A, ALDH3A1, FAM107B, MGST3, HNRNPUL1,
CEP112, JMJD1C, RAPH1, MTPN, WDR20, PLA2G4A, GPATCH8, KIF1C, TGFB1, FNBP1, LAMA5, UTY, CTNNA1, MECP2, ZFAND3, ABCC4, PCNX1, SLTM, MVP, USP33, KEAP1, FCGBP, FAM177A1, BAIAP2L1, HDLBP,
CCNB1IP1, ATP6V1A, CCDC92, SREBF2, SEC11A, UBXN7, N4BP2L2, TNPO1, VTA1, ETV6, ARHGAP29, ILF2, EML2, CPPED1, CLU, CFLAR, MAGI3, MACROD2, LRMDA, IER5L, RPAP2, GON4L, ANKRD11, KYNU, ABCC3,
RABEP1, ERN1, PCED1B, MYCBP2, GPCPD1, VDAC2, MKLN1, PKN1, FCHSD2, AFF1, PDS5A, SCAF11, GPRIN3, UNC13B, GPBP1, BRD4, SAE1, EEF1D, LPP, PPP6R2, LPGAT1, CHD9, ZNF609, ZFX, GNB5,
COPB1, MTFMT, LTBP4, ARL15, UNK, STAT3, ARHGAP26, ECT2, UBE3C, GIGYF2, ATP6V1D, EPS8, PRPF40A, AKAP13, ABL2, H3-3B, KLHL5, TPM1, EIF4G3, QTMAN, WWC1, PCDHB16, CFH, PTPRK, DENND1A,
NUMBL, ITGA3, AOPEP, UBR4, PDE10A, DOCK1, DOCK10, SYT1, GLIS3, NDRG1, SLC20A2, SMOC1, PIGB, TUT4, AFF4, MBNL1, NFAT5, PTP4A2, WWOX, ARHGAP35, TP53BP1, SCFD1, TNFRSF10B, MTUS1, MSRB3,
FARS2, UCHL1, EPB41L1, ATE1, GOLM1, DENND1B, FAM222B, MTHFD1L, POM121C, UACA, NT5C2, PRICKLE2, RORA, SLMAP, DAPK1, CDC42BPB, SERPINE1, AGO3, BICDL1, KDM3B, CD151, ANKRD17, CACNG8, ELF3, IGF1R,
OGA, SLC2A3, XRN2, BCAT2, CYB5B, CSGALNACT1, PTBP3, SIPA1L3, REEP5, ST3GAL3, PPP1R13B, LURAP1L, NEDD4, ACTN1, ACYP2, ARHGAP5, PLIN3, AKT3, TAPBP, GSR, SPECC1, ATP9A, VEZT, LRRK2, RRAS2,
CNTNAP3B, SEC23IP, TIMM23, MACF1, CSNK1A1, LMNA, PALLD, PMEPA1, NINL, MORF4L1, VPS13A, ZSWIM6, GSK3B, NAA25, RBM39, MLPH, MZT2A, MFSD11, MDM2, TM4SF4, LIMD1, HNRNPL, CCDC91, CXCL5, GMDS,
RHPN2, DNAJC22, TOP2B, HERC2, TLN2, ARIH1, EHBP1, YWHAQ, POU2F1, SPPL2A, NEK1, SPAG7, UBE2E1, AHNAK, FILIP1, NRG1, SMAD2, CYRIB, MYO18A, RARS1, RPH3AL, TTC28, PON2, GTF2I, PDIA3,
CAMK2D, TRA2A, CHPT1, ANXA4, VPS54, IARS1, TANK, MAML3, UBE2B, PTPRM, HDAC8, DUSP4, PTPN6, CDR2, SUMF1, IMMP2L, ZBTB20, SSH2, TFPI, MORF4L2, ABL1, STX8, PLD3, ALG3, NTN4,
GOLGB1, UBA2, FOSL2, DDRGK1, TRIO, MICAL2, DCP1A, PTPRS, SH3D19, SERGEF, NMT1, FOXP1, PLEKHA5, ATXN2, PTPRG, CHFR, BCAS1, CLIP2, PDLIM5, STRBP, KIFC3, TMTC4, NFE2L2, SLC38A2, RBM6,
RSF1, CNTN1, GLCE, AKR1B1, RTN4, GNE, ARSL, MGLL, PARD3B, TMEM192, BMPR1B, FAM91A1, EXOC6, THSD4, SIRT1, NPLOC4, DENND4A, OSGIN2, ELL2, PHGDH, ZSWIM7, PSMB3, RAP1GAP2, PACS1, FBXO17,
STAM2, PHYKPL, TXNRD1, SNX29, TBL1X, SRSF11, SHLD2, WWC2, ZMYND8, DENND4C, DPY19L3, PM20D1, SVIL, SQSTM1, PHLPP2, LPAR1, SAMD8, NRP1, MCU, COL4A4, CEP95, MAP3K9, SCAF1, SH3RF1, ASAP1,
INO80, KLF5, PPIB, ZNRF3, MUC5AC, KHDC4, SLC22A23, NECTIN2, REV3L, TRRAP, PPM1G, HM13, FN1, CREB1, FOCAD, TFCP2, NDFIP2, RIC8B, PAPPA, MAVS, ERRFI1, CERS6, NPAS2, FHIT, ANK3
